BRD-K51350053_-666_MCF7_24.0_h_10.0_um
Homo sapiens, Harmonizome dataset LINCS L1000 CMAP Signatures of Differentially Expressed Genes for Small Molecules

Set type: small molecule perturbation
Association: gene-small molecule associations by differential expression of gene following small molecule perturbation
Measurement: gene expression by L1000 assay

Increased expression (58):
ATP6V1D, MAGED2, LRBA, CAMK2N1, SPATA20, CLU, TRIM16, CD9, CDK19, SAT1, CDKN1C, AMIGO2, HCAR3, PIK3R3, CRYBG1, SELENBP1, YPEL5, BPGM, HEBP1, 1060P11.3, CEACAM6, RBM47, GRN, SNHG14, SELENOP,
MINDY1, CCNG2, NEBL, BTG2, S100A11, TFPI, ABAT, GSN, FBN2, TPP1, DUSP5, RAB11FIP1, ATP1B1, INSIG1, DDIT4, NEDD9, PLIN2, SLC2A6, IFITM2, SMAD3, MYO6, TXNIP, RAP1GAP, SCPEP1, CLDN4,
MYBPC1, CD24, APOD, STAP2, TSC22D3, DUSP1, IFITM1, MB

Decreased expression (39):
OIP5 UBE2S TUBB4B ODC1 SMC2 BTG3 SLC26A2 GGH KIF14 NRIP1 PSMB10 NMU CAST CDC20 DTL PPIF NOLC1 FEN1 MT1E PLK1 ORC5 EXOSC2 TACC3 RFC3 CEP55
TRIM14 AOX1 IGF1 PRSS23 TUBB3 MCM10 YWHAH MFAP5 GREB1 SLC16A1 PAK1IP1 HNRNPAB TRA2B NOP16
